# AB-09-YX02_0.1uM

Organism: Homo sapiens
Source: Harmonizome dataset NIBR DRUG-seq U2OS MoA Box Gene Expression Profiles
Set type: drug perturbation
Association: gene-drug perturbation associations by differential expression of gene following drug perturbation
Measurement: gene expression by RNA-seq

Dose=0.1uM, p-Coumaric acid (Novartis, 637542)

Increased expression (19):
- IGSF21 (immunoglobin superfamily member 21)
- PPDPF (pancreatic progenitor cell differentiation and proliferation factor)
- BUD31 (BUD31 spliceosome associated protein)
- ACTR1A (actin related protein 1A)
- SF3B6 (splicing factor 3b subunit 6)
- CBX1 (chromobox 1)
- MRPS11 (mitochondrial ribosomal protein S11)
- MYL12B (myosin light chain 12B)
- GNA12 (G protein subunit alpha 12)
- RPS28 (ribosomal protein S28)
- POLR2L (RNA polymerase II, I and III subunit L)
- PRAF2 (PRA1 domain family member 2)
- FBXW5 (F-box and WD repeat domain containing 5)
- CST3 (cystatin C)
- COTL1 (coactosin like F-actin binding protein 1)
- RPL18 (ribosomal protein L18)
- DCXR (dicarbonyl and L-xylulose reductase)
- COX8A (cytochrome c oxidase subunit 8A)
- VPS28 (VPS28 subunit of ESCRT-I)

Decreased expression (19):
SLBP, ZNF185, ALYREF, USP32, CKS2, FAM120B, UBAP1, SREBF1, GIGYF1, KCMF1, MGLL, MAGEA12, UBFD1, SH3BGRL3, TRIM44, C3orf18, POFUT4, MAPK14, EIF4EBP2

Link: https://pubchem.ncbi.nlm.nih.gov/compound/637542
